# BRD-K25902674

Organism: Homo sapiens
Source: Harmonizome dataset LINCS L1000 CMAP Chemical Perturbation Consensus Signatures
Set type: small molecule perturbation
Association: gene-small molecule associations by differential expression of gene following small molecule perturbation
Measurement: gene expression by L1000 assay

Increased expression (20):
PSMD9 ZDHHC17 FADS3 NR0B1 MAFG OSBPL2 MTF2 S100A5 SS18L1 INSRR PTK7 MAP4K4 SLC16A8 RPL22 RUVBL1 GNMT SDC4 NFE2 SLC16A7 NSUN3

Decreased expression (41):
MRPS2 ELOVL6 TOPBP1 SLC1A4 CNDP2 PRKAR2A THAP11 DUSP3 METRN OXA1L RHOBTB1 TRPM1 UQCRFS1 KARS1 MTHFSD CAPN3 PCDH11X TRIM21 PPP1R26 PAEP PTK2 USP2 CASQ1 IMPA2 NHEJ1
OR2B6 GOT2 PPP1R3A MRPS27 ZBTB33 AFG3L2 ADNP2 POLR3D ZNF141 BRD3 MLANA PFKM BNC2 SNCAIP TIMM9 ZNF23
